CPC017 HEPG2 6H-psb 11-10.0
Homo sapiens, Enrichr library LINCS L1000 Chem Pert

Set type: genes differentially expressed after treatment with a drug or compound
Resource: https://clue.io/

Up-regulated or higher (28):
TEAD3 ASPN PIK3R3 DEFB1 SOX11 CREB3L1 ADAMTS7 RPL18 TM4SF1 CMAS MARS1 HTR5A FBXO11 PPP1R14B IQGAP1 CD4 CALU PYGL ACOX3 DDX28 JPT2 FAM131B FNDC3A APAF1 CASP1
ITGB1BP1 HSPG2 NR3C1

Down-regulated or lower (42):
ACOX1 ADGRB1 ADGRE5 AGRN AK2 AMZ2 APOE APRT ASS1 ATG3 ATP5PO BABAM2 BAHD1 BCL7A CD7 CLN5 CNOT6 CPNE6 CPOX DSN1 DYNLT1 EAF2 ECPAS ERLIN1 FKBP1A
GNAI3 GPR22 HEMK1 HTR3A IL13RA1 IL22RA1 ISL1 KIAA0319L MAGEC3 MDN1 NPM1 PPIG PSMA7 RNF24 STAMBP SZRD1 TCF12
